Gene set: LJP005 PC3 24H-foretinib-10
Species: Homo sapiens
Database: Enrichr library LINCS L1000 Chem Pert
Set type: genes differentially expressed after treatment with a drug or compound
Resource: https://clue.io/

Up-regulated or higher (188):
PLEKHM1, GADD45A, ICAM1, PPP1R15A, SOX4, VCAM1, RYBP, ABCC1, TRIM2, IFRD1, ETS2, BCL3, TSC22D1, CXCL2, NEFM, PIM1, NTRK2, INSIG1, RND3, INHBA, PMAIP1, SGCE, MGP, CCNL1, IL6,
WSB1, NR4A2, TNFAIP2, SERPINF1, PRSS8, BIRC2, SEC62, BHLHE40, PEG10, ADM, HES1, SEC14L1, RELB, KRT7, FRS2, SRGN, LDLR, MAP3K8, ATF4, SNHG32, TP53BP2, IRS2, ISG15, NUAK1, ATF3,
DUSP1, GADD45B, CYP51A1, TPP1, KLF6, KLHL24, RGS1, H2AC6, MTUS1, MMP12, BCL6, BIRC3, C1R, TICAM1, ROBO1, FOSB, SAMD4A, BRD2, SQLE, DNAJB9, ACKR3, CXCL3, DDIT4, SLC6A14, SFTPA2,
ASNS, CLK4, SFTPD, RRAS2, TM4SF1, KHDC4, SAT1, CLDN4, CHIC2, ZC3H12A, PPFIBP2, BAMBI, MCL1, KLF10, H2BC5, KIDINS220, NR3C1, MAGEA3, SFTPB, GNA15, TNFAIP3, EDN1, NCOA3, SWAP70, SQSTM1,
CYLD, ZFP36, SMAD7, DEPP1, NFIL3, TRIB3, GREM1, CDKN1A, HMOX1, INHBB, CHI3L1, HERPUD1, BTG1, MXI1, TFPI2, FILIP1L, ZBTB10, ZNF331, ZFAND5, DDIT3, NNMT, SOD2, NAV2, BASP1, GPNMB,
SDC4, N4BP2L2, CXCL1, IER5, H2BC12, CCL20, SELE, CXCL8, DYRK3, HBEGF, RRAGC, CEBPB, ZFPM2, CCN1, CD93, HIVEP1, H2BC12L, TNIP1, LCP1, NFKBIA, SOCS2, HOXA5, EFNA1, H2BC21, H2BC8,
ID2, NEDD9, RUBCNL, CCN2, GEM, LIF, NR4A1, NUP58, NUPR1, CDKN1C, CHAC1, RND1, IFITM1, COL14A1, SLC3A2, MECOM, KHDRBS1, APOLD1, STX3, DRAM1, NEU1, TSC22D3, MAFF, CD55, ARID5B,
JUNB, ADGRF5, HSPA6, HLA-DQA1, TMT1A, CARS1, DUSP10, PLCB4, KLF5, NFKBIE, SFTPC, PEG3, VEGFA

Down-regulated or lower (63):
IL1B, CDH2, SRM, SLC24A3, KDELR3, RAD54B, ALDH1A3, CEP55, DCK, TNFRSF21, TMSB15A, GINS2, AKAP7, ABCC5, CRYBG1, TRIP13, TMEM47, SPR, CCNE2, MCM6, RBM3, ZWILCH, CD44, SELENOW, RFC5,
CDC20, ADIRF, NES, SELENOT, MAD2L1, VRK1, AK4, PEX3, MRTFB, RRM2, TPM4, HADH, MCM3, ITGA6, TSPAN13, SORD, TFDP1, MCM5, PAICS, PBK, TWF1, POLE2, TMX1, LYZ, CA12,
MCM2, NQO1, RARRES1, SYNCRIP, IMPA2, SPRR3, RUVBL1, PFN2, GATM, MYBL2, ALDH7A1, ASF1B, DYNLT1
